# IMMT

Organism: Homo sapiens
Source: CM4AI KOLF21J CRISPRi Gene Perturbation Atlas, Harmonizome

Up-regulated genes (325):
ABHD15, ACACA, ADAD2, ADAM28, ADAM7, ADAMTSL5, ADGRA1, ALLC, ANKRD31, ANKRD33, ANKRD61, ANO3, ANXA8, AOC3, APBA3, APIP, APOB, APOH, APRT, ARHGAP1, ASB14, ASS1, ATF5, ATF6, ATOH7,
ATP8B4, ATR, BAIAP2, BAIAP3, BDKRB1, BIRC3, BLOC1S6, BRI3, BTNL8, C14orf39, C15orf62, C17orf107, C5orf58, C9orf152, CALR3, CARD6, CATSPERZ, CBLIF, CBLL1, CBY2, CCDC152, CCDC163, CCDC27, CCNK, CCR8,
CD24, CD300LF, CEBPZ, CEND1, CFAP45, CFAP57, CFL1, CLEC3A, CLK4, CLMB, CMPK2, CMTM8, CNOT12, COLEC10, COX7A1, CPED1, CRYBA1, CWC25, CX3CL1, CXCL2, CXCR4, CYTH4, DAO, DCAF4L1, DDIT3,
DDIT4, DDX4, DMRT1, DNAJC7, DUSP7, DYNC2I1, E2F5, EEF1A1, EEF1B2, EFCAB7, EIF2S2, EIF3L, ERLN, ESYT2, EVPL, FAM186A, FAU, FBN2, FBXL22, FCN3, FGF18, FGF21, FIBIN, FITM1, FKBP8,
FTH1, FXYD2, FYB2, GABRD, GABRR1, GIP, GLRB, GLYATL1B, GNA13, GOLGA6L4, GOLGB1, GPR150, GPR22, GPR26, GPRC5A, GSC, H2AC17, H2BW2, H3-7, H4C11, HAVCR1, HAX1, HIBCH, HLA-DOB, HPCA,
HRG, HYLS1, IGSF23, IL22RA1, IMPACT, INTS11, IRF5, ITM2B, ITPKB, KCNB2, KCNJ10, KCNT1, KCNT2, KISS1, KLHL33, KMT2B, KRTAP13-4, KXD1, LBX2, LCN12, LEKR1, LINGO1, LIPJ, LOC124906010, LPO,
LRRC75B, LRRK2, LYPD5, MAB21L1, MAFF, MAMDC4, MAOA, MAP1LC3A, MARS1, MED12L, METTL26, MLANA, MMP12, MOS, MSMP, MTHFR, MUC13, MUSTN1, NBEAL1, NBR1, NECAB1, NEMP1, NEU4, NFKBIA, NICOL1,
NIM1K, NLRP6, NOTCH2NLR, NPB, NRROS, NSUN6, NUDT5, NUTM2D, NXF3, NXPH4, OLFML1, OPTC, OR2L2, OR51M1, OR52H1, OR5H2, OR9H1, OTUD6A, OVCH1, P2RY6, PAFAH1B1, PAWR, PCDH19, PCDH20, PCDHGA4,
PCDHGA9, PCGF2, PDCD6IP, PHB2, PLB1, PLEKHH3, PLIN1, PLPP1, PLXNB1, POU5F1B, PPP1R9B, PRAP1, PRDM13, PRDM7, PRKAB2, PRKG1, PRR14L, PRR29, PSAT1, PXDC1, PYHIN1, QTGAL, RABGGTB, RAD17, RAMACL,
RASL10A, RBKS, RBM20, RFPL2, RGPD2, RIN1, RIPK4, RNF115, RPL10, RPL11, RPL12, RPL13, RPL22, RPL24, RPL30, RPL31, RPL34, RPL39, RPL41, RPL7A, RPL8, RPLP0, RPS12, RPS15, RPS15A,
RPS18, RPS19, RPS23, RPS24, RPS25, RPS27, RPS3, RPS3A, RPS4X, RPS8, RPS9, SAP18, SBSN, SCN3B, SEPTIN11, SERF1A, SERPINF1, SERPINI2, SH2D5, SIGLEC11, SIGLEC15, SLC10A4, SLC17A6, SLC22A14, SLC22A24,
SLC30A1, SLC37A3, SLC52A1, SLC7A14, SLTM, SMIM31, SNX14, SPAAR, SPATS1, SPI1, SPMIP9, STARD3, SUN1, TCF7, TEX48, TIMM23, TIMM50, TKT, TMED4, TMEM144, TNFSF10, TNR, TOR3A, TPM4, TPT1,
TRAF4, TRIM50, TRIM73, TRPC7, TSPO2, TTC16, TTLL13, UBE2H, UFC1, UNC119, UPP1, VIT, VWF, XKR9, XRCC2, XRN2, ZAN, ZC3H12D, ZCCHC12, ZNF106, ZNF485, ZNF518A, ZNF573, ZNF696, ZRANB3
